Organism: Homo sapiens
Source: Harmonizome dataset Tahoe Therapeutics Tahoe 100M Perturbation Atlas
Set type: drug perturbation
Association: gene-drug perturbation associations by differential expression of gene following drug perturbation
Measurement: gene expression by RNA-seq

Increased expression (100):
- MT2A (metallothionein 2A)
- GAPDH (glyceraldehyde-3-phosphate dehydrogenase)
- RPS19 (ribosomal protein S19)
- ACTG1 (actin gamma 1)
- EPAS1 (endothelial PAS domain protein 1)
- POTEF (POTE ankyrin domain family member F)
- RPS6 (ribosomal protein S6)
- PITPNC1 (phosphatidylinositol transfer protein cytoplasmic 1)
- CRIM1 (cysteine rich transmembrane BMP regulator 1)
- GPRC5A (G protein-coupled receptor class C group 5 member A)
- ZSWIM6 (zinc finger SWIM-type containing 6)
- FTL (ferritin light chain)
- PDLIM5 (PDZ and LIM domain 5)
- DOCK5 (dedicator of cytokinesis 5)
- HMGA2 (high mobility group AT-hook 2)
- ALCAM (activated leukocyte cell adhesion molecule)
- MT1X (metallothionein 1X)
- IMMP2L (inner mitochondrial membrane peptidase subunit 2)
- TBC1D8 (TBC1 domain family member 8)
- HIVEP2 (HIVEP zinc finger 2)
- ARHGAP26 (Rho GTPase activating protein 26)
- EGFR (epidermal growth factor receptor)
- PFN1 (profilin 1)
- SIPA1L3 (signal induced proliferation associated 1 like 3)
- TGM2 (transglutaminase 2)
- SLC35F3 (solute carrier family 35 member F3)
- RHCG (Rh family C glycoprotein)
- MCL1 (MCL1 apoptosis regulator, BCL2 family member)
- RPS8 (ribosomal protein S8)
- RPL37A (ribosomal protein L37a)
- INTS6 (integrator complex subunit 6)
- RPLP1 (ribosomal protein lateral stalk subunit P1)
- HSP90AA1 (heat shock protein 90 alpha family class A member 1)
- RPS3 (ribosomal protein S3)
- SRGAP1 (SLIT-ROBO Rho GTPase activating protein 1)
- RPL28 (ribosomal protein L28)
- MSN (moesin)
- DUSP5 (dual specificity phosphatase 5)
- LIMCH1 (LIM and calponin homology domains 1)
- STC1 (stanniocalcin 1)
- EGR1 (early growth response 1)
- VCL (vinculin)
- EXT1 (exostosin glycosyltransferase 1)
- UACA (uveal autoantigen with coiled-coil domains and ankyrin repeats)
- VMP1 (vacuole membrane protein 1)
- RPS29 (ribosomal protein S29)
- PHLDA1 (pleckstrin homology like domain family A member 1)
- PCBP2 (poly(rC) binding protein 2)
- AXL (AXL receptor tyrosine kinase)
- BPTF (bromodomain PHD finger transcription factor)
- RPL21 (ribosomal protein L21)
- AADAC (arylacetamide deacetylase)
- RPL36 (ribosomal protein L36)
- SHB (SH2 domain containing adaptor protein B)
- SAMD4A (sterile alpha motif domain containing 4A)
- NHS (NHS actin remodeling regulator)
- RPLP2 (ribosomal protein lateral stalk subunit P2)
- BMP6 (bone morphogenetic protein 6)
- NTN4 (netrin 4)
- AKAP13 (A-kinase anchoring protein 13)
- UBASH3B (ubiquitin associated and SH3 domain containing B)
- SMAD3 (SMAD family member 3)
- RPS13 (ribosomal protein S13)
- RPL12 (ribosomal protein L12)
- RPS12 (ribosomal protein S12)
- RPL23 (ribosomal protein L23)
- RPL27 (ribosomal protein L27)
- RPS17 (ribosomal protein S17)
- PABPC1 (poly(A) binding protein cytoplasmic 1)
- RPL9 (ribosomal protein L9)
- BRD2 (bromodomain containing 2)
- LAMA5 (laminin subunit alpha 5)
- ATP2B1 (ATPase plasma membrane Ca2+ transporting 1)
- CCDC88A (coiled-coil and HOOK domain protein 88A)
- EIF1 (eukaryotic translation initiation factor 1)
- HERC4 (HECT and RLD domain containing E3 ubiquitin protein ligase 4)
- WWOX (WW domain containing oxidoreductase)
- KYNU (kynureninase)
- RPS16 (ribosomal protein S16)
- RPL19 (ribosomal protein L19)
- GRAMD1B (GRAM domain containing 1B)
- RFFL (ring finger and FYVE like domain containing E3 ubiquitin protein ligase)
- MCTP1 (multiple C2 and transmembrane domain containing 1)
- USP47 (ubiquitin specific peptidase 47)
- RPL7 (ribosomal protein L7)
- SP100 (SP100 nuclear body protein)
- RASAL2 (RAS protein activator like 2)
- MEMO1 (mediator of cell motility 1)
- RPS11 (ribosomal protein S11)
- RPL7A (ribosomal protein L7a)
- ST6GAL2 (ST6 beta-galactoside alpha-2,6-sialyltransferase 2)
- CDKL5 (cyclin dependent kinase like 5)
- CCNL1 (cyclin L1)
- RPL35A (ribosomal protein L35a)
- SLC38A2 (solute carrier family 38 member 2)
- NRIP1 (nuclear receptor interacting protein 1)
- EEF1G (eukaryotic translation elongation factor 1 gamma)
- MAML3 (mastermind like transcriptional coactivator 3)
- EFNA5 (ephrin A5)
- RPL37 (ribosomal protein L37)

Decreased expression (100):
AKAP12, SPTBN1, MDM2, IGFBP3, ITGB1, ANXA2, STAT1, NAMPT, AHNAK, RRBP1, HSP90B1, HSPA5, SPAG9, USP3, KDM3A, TXNRD1, PTGS2, PGK1, AKR1C2, PTPRJ, CA12, CANX, RAI14, NDRG1, PARP14,
RBM39, CEP95, SERPINE1, OGA, ATP1B1, SOD2, HNRNPU, OSMR, IGF1R, PDE10A, ERO1A, BHLHE40, AHNAK2, YWHAE, SBF2, TMSB4X, BIRC6, RPL4, ALDH1A1, KCTD9, CYP24A1, NGLY1, NCOA7, S100A6, DENND4C,
AGFG1, KDM7A, HDLBP, NAP1L1, RAD21, P4HA2, BZW1, AP3B1, GPCPD1, CD55, AKT3, SLC38A1, PAPPA, HELZ, AOPEP, FGD6, PPP2R2A, FAM107B, RNF213, JMJD1C, MAP3K2, TNS3, USP9X, TNIP1, MARCHF6,
VEZT, UBC, ZFAND3, GRB10, HIF1A, APP, DDX5, RAB1A, RAP1B, LAMB3, MACF1, YWHAZ, PJA2, ZNF292, DENND4A, UBR5, SEMA4B, CLTC, KLF7, TNKS, TRPM7, GARS1, MATR3, FBXL2, UBQLN1

Set: Cysteamine (hydrochloride)_A549
Cysteamine (hydrochloride) perturbation in A549 cell line (Tahoe Therapeutics)
